Organism: Homo sapiens
Source: CM4AI KOLF21J CRISPRi Gene Perturbation Atlas, Harmonizome

Up-regulated genes (257):
ABCG5, ADAMTSL1, AGT, AHSG, AMH, AMIGO1, APOH, AQP3, ASB17, ATG16L2, ATP6V1G2, ATPAF2, AWAT1, B3GALT5, BCL6, BHLHE22, BOLL, BSX, BTN1A1, BTNL9, C10orf62, C11orf91, C13orf42, C17orf78, C1orf50,
C6, C8orf48, CABP4, CALHM2, CALHM4, CALML3, CCDC185, CCR9, CD274, CDHR4, CDK20, CERS3, CES4A, CFAP107, CFAP410, CFAP54, CLDN3, CLEC14A, CNBD1, CNTNAP2, COL3A1, CORT, CPA5, CXADR, CYRIA,
DGKH, DIPK1A, DMD, DMRTC2, DNASE1L2, DUOXA1, DUSP29, ECI2, EED, EIF2S3B, ELAVL4, EMP1, ERICH6B, ERVV-2, ETFDH, FAF2, FAM151A, FAM209A, FGF10, FGF21, FGF9, FGR, FKBP14, FSHR, GALNT3,
GATA3, GCOM1, GCSAM, GH1, GMEB1, GNPNAT1, GOLGA6C, GOLGA6D, GOLGA8M, GPR52, GPR87, GPRASP1, GPX4, GRAPL, GRM6, GTSF1, GYPB, HEPACAM, HGD, HHEX, HRH3, HTR3C, IFT56, IL2RA, IL37,
IL40, IMPG1, IMPG2, INHBC, ITIH6, KASH5, KCND3, KCNMB3, KCNRG, KIAA0825, LAIR1, LAMP2, LAMP3, LCN12, LEFTY1, LEP, LRRC25, LRRC3, LRRC63, LRRD1, LRTM3, LSS, LY6G6C, LY6H, LY6L,
LYZL6, MAP1LC3C, MAPK11, MARCOL, MATN3, MEIOB, MEP1B, MINDY4B, MLX, MPL, MPND, MRE11, MRPL17, MUCL3, MYADML2, NAA15, NDUFS5, NEFL, NNMT, NPIPB9, NPSR1, NRXN3, NUPR1, NXPH4, OR51A7,
ORM2, OXA1L, OXER1, PADI1, PCDH20, PCDHA2, PCDHGA12, PDCD1LG2, PDE1B, PEAR1, PF4V1, PKD2L2, PKDCC, PKP1, PLA2G4E, PMCH, PNPLA1, PPDPF, PRG2, PROKR1, PRSS22, PRSS54, PSD2, PSMD7, PTPRH,
PTPRQ, PTRH1, RAB5IF, RANBP3L, REP15, RHAG, RIMBP2, RNF113B, RNF208, RPS19, RS1, RSPO1, S100Z, SAG, SAR1A, SBK3, SCGN, SDR16C5, SERTAD4, SF3B6, SFRP4, SH3TC2, SIDT2, SIX3, SLC22A16,
SLC25A19, SLC39A12, SLURP2, SMIM31, SMLR1, SNRPB2, SOHLH1, SOWAHB, SP100, SPEM1, ST8SIA4, STAB1, STARD6, SUN3, SV2B, TAF4, TAS2R30, TBX1, TECRL, TERF2IP, THSD8, TMEM132D, TMEM156, TMEM225B, TMEM82,
TMIGD3, TMPRSS15, TMPRSS3, TMPRSS4, TNFRSF17, TNFSF10, TP53I13, TRABD2B, TRMO, TSNAXIP1, TSPAN5, TSPAN8, TTC17, TTLL13, TYK2, UCHL1, UTS2B, VMO1, VPS13A, WDFY4, WFDC8, WSB2, XIAP, YIPF7, ZMAT5,
ZNF273, ZNF316, ZNF555, ZNF615, ZNF622, ZNF681, ZNF774

Silenced gene: IGSF8
